Organism: Homo sapiens
Source: Enrichr library LINCS L1000 Chem Pert
Set type: genes differentially expressed after treatment with a drug or compound
Resource: https://clue.io/

Up-regulated or higher (44):
- ADAP2 (ArfGAP with dual PH domains 2)
- AKR1C1 (aldo-keto reductase family 1 member C1)
- ANKRD12 (ankyrin repeat domain 12)
- ATG12 (autophagy related 12)
- BCKDHB (branched chain keto acid dehydrogenase E1 subunit beta)
- CASKIN2 (CASK interacting protein 2)
- CDC42 (cell division cycle 42)
- CLN3 (CLN3 lysosomal/endosomal transmembrane protein, battenin)
- CYP1A2 (cytochrome P450 family 1 subfamily A member 2)
- DNAJB2 (DnaJ heat shock protein family (Hsp40) member B2)
- EP300 (EP300 lysine acetyltransferase)
- FASTKD5 (FASTK mitochondrial RNA regulator 5)
- IL6ST (interleukin 6 cytokine family signal transducer)
- ITGBL1 (integrin subunit beta like 1)
- KAT7 (lysine acetyltransferase 7)
- L1CAM (L1 cell adhesion molecule)
- LIMK2 (LIM domain kinase 2)
- MPZL1 (myelin protein zero like 1)
- MVB12B (multivesicular body subunit 12B)
- NPAS1 (neuronal PAS domain protein 1)
- NPEPL1 (aminopeptidase like 1)
- NRG1 (neuregulin 1)
- NRP2 (neuropilin 2)
- PKLR (pyruvate kinase L/R)
- PLXNA1 (plexin A1)
- PRX (periaxin)
- PTBP2 (polypyrimidine tract binding protein 2)
- PTGES (prostaglandin E synthase)
- PTPRF (protein tyrosine phosphatase receptor type F)
- REEP4 (receptor accessory protein 4)
- RFX1 (regulatory factor X1)
- RPA1 (replication protein A1)
- RPL18 (ribosomal protein L18)
- RREB1 (ras responsive element binding protein 1)
- SLC3A2 (solute carrier family 3 member 2)
- SNTB2 (syntrophin beta 2)
- SPINK2 (serine peptidase inhibitor Kazal type 2)
- SRC (SRC proto-oncogene, non-receptor tyrosine kinase)
- WSB1 (WD repeat and SOCS box containing 1)
- XK (X-linked Kx blood group antigen, Kell and VPS13A binding protein)
- ZBTB35 (zinc finger and BTB domain containing 35)
- ZNF821 (zinc finger protein 821)
- ZNF83 (zinc finger protein 83)
- ZNF862 (zinc finger protein 862)

Down-regulated or lower (32):
ABCF3 ACAA2 AICDA AKAP8 ARHGAP25 ASPH BIRC2 BMAL1 BMP4 BTBD3 CADM4 CASP3 CCDC81 CCNA1 COPE CYP4A11 DPT EXTL1 GMNN IGFBP1 ITGB4 LSR NALF2 NR0B1 NR0B2
RALA RBM15B SATB1 SENP6 SLC35F6 TIMM17B TOP2A

Gene list: CPC012 NPC 24H-BRD-K37852224-10.0
